Silenced gene: TBX15
Species: Homo sapiens
Database: CM4AI KOLF21J CRISPRi Gene Perturbation Atlas, Harmonizome

Up-regulated genes (199):
ABCA4, ACTL8, ACYP2, ADRB1, ADTRP, AGXT2, AKR7L, AMER3, AMTN, ANKS1B, ANXA11, APOBEC1, APOBEC3G, APTX, AQP7, ARHGEF25, ARID3A, ARL13A, ARR3, ART1, ATCAY, BPIFB4, BRSK1, C5AR2, C5orf52,
C9orf50, CA1, CACNG3, CALHM1, CCR6, CD163, CD274, CD28, CD5, CD79A, CD8A, CDH19, CETN2, CFAP206, CIMIP2B, CIMIP6, CLEC18B, CLEC1A, CLEC2A, COX7B2, CPO, CRYBB2, CSF1R, CSMD2, CYBB,
CYP39A1, CYP4B1, DHCR24, DHRS9, DLK1, DNM2, DVL3, EFCC1, ERLN, ESPNL, ESRRA, EVPLL, FAM209B, FBXL2, FCMR, FGFBP1, FNDC1, FPR2, G2E3, GABRD, GARIN1B, GBA3, GBP6, GCSAM, GJA3,
GOLGA8M, GPR61, GPR85, GRAMD1B, GREM1, H4C14, HBA2, HCRT, HLA-DOB, HLX, HNF1B, IFITM5, IL23A, IL23R, IRX4, KATNAL2, KCNA6, KCNE1, KCNJ15, KCNV1, LACTBL1, LEF1, LRIT3, LRRC24, LRRC43,
LRRIQ4, LYZL4, MAB21L1, MAN2B1, MARCOL, MISP, MMP12, MUC17, MXD4, MYLK4, MYPN, NDP, NDRG1, NLGN2, NPTX1, NSA2, NTN5, ODAPH, OR10G3, OR2A1, OR51M1, OR52H1, OR6C74, PATL2, PBOV1,
PDCD1, PEAK3, PIP4K2B, PIP4K2C, PLA2G12B, PLAC9, PLCD4, PLEKHG4, POMT2, POU4F1, PPDPFL, PPIL4, PROP1, PRR20G, PRR4, PTDSS1, PTGR1, RAG1, RBL1, RFPL2, RGL3, RGPD3, RGS8, RHEX, RNASE6,
S100Z, SCRT2, SCUBE2, SEPTIN14, SERPINB11, SETD2, SIGLEC11, SIGLEC15, SIRPB2, SLC28A3, SLC37A3, SLC9A2, SMAD3, SMIM45, SNX24, SP3, SPATA25, SPDYE4, SPINK6, SPRN, SSMEM1, ST8SIA4, STAP2, SYTL4, TAF9B,
TOMT, TOP6BL, TOR1A, TOX2, TRAPPC10, TRIM7, TSGA10IP, TSPAN32, TTC8, TUBA3E, USP26, UTS2B, VTCN1, WNT8B, YJU2B, ZBTB37, ZFAND5, ZMYND8, ZNF407, ZNF593OS, ZNF606, ZNF705A, ZNF786, ZNF880
